Gene list: Liver RNA M4 Module (Yellow) PMID26900923
Species: Homo sapiens
Database: Enrichr library HDSigDB Human 2021
Study: PMID:26900923
Set type: gene signatures collected for Huntington's disease research
Resource: https://www.hdinhd.org/

Genes (76):
- TMEM151A (transmembrane protein 151A)
- WT1 (WT1 transcription factor)
- NKAIN4 (sodium/potassium transporting ATPase interacting 4)
- CLDN15 (claudin 15)
- CDH11 (cadherin 11)
- BCAM (basal cell adhesion molecule (Lutheran blood group))
- GPM6A (glycoprotein M6A)
- ADGRD1 (adhesion G protein-coupled receptor D1)
- SPOCK2 (SPARC (osteonectin), cwcv and kazal like domains proteoglycan 2)
- LRRN4CL (LRRN4 C-terminal like)
- SFMBT2 (Scm like with four mbt domains 2)
- CHRDL1 (chordin like 1)
- PRR15 (proline rich 15)
- RTL3 (retrotransposon Gag like 3)
- BST1 (bone marrow stromal cell antigen 1)
- FMOD (fibromodulin)
- BICD1 (BICD cargo adaptor 1)
- FZD2 (frizzled class receptor 2)
- BNC2 (basonuclin zinc finger protein 2)
- CYP2S1 (cytochrome P450 family 2 subfamily S member 1)
- SLC4A11 (solute carrier family 4 member 11)
- PEX5L (peroxisomal biogenesis factor 5 like)
- MEDAG (mesenteric estrogen dependent adipogenesis)
- CDH3 (cadherin 3)
- PDPN (podoplanin)
- SULF1 (sulfatase 1)
- CYBRD1 (cytochrome b reductase 1)
- CRB2 (crumbs cell polarity complex component 2)
- IGFBP6 (insulin like growth factor binding protein 6)
- PLAT (plasminogen activator, tissue type)
- KRT7 (keratin 7)
- MSLN (mesothelin)
- PKHD1L1 (PKHD1 like 1)
- CHST4 (carbohydrate sulfotransferase 4)
- SERTM2 (serine rich and transmembrane domain containing 2)
- CD248 (CD248 molecule)
- ZNF185 (zinc finger protein 185 with LIM domain)
- LRRN4 (leucine rich repeat neuronal 4)
- NBL1 (NBL1, DAN family BMP antagonist)
- RSPO1 (R-spondin 1)
- CDON (cell adhesion associated, oncogene regulated)
- GPC3 (glypican 3)
- CRIP1 (cysteine rich protein 1)
- HTRA3 (HtrA serine peptidase 3)
- MDGA1 (MAM domain containing glycosylphosphatidylinositol anchor 1)
- PRSS12 (serine protease 12)
- ARHGAP28 (Rho GTPase activating protein 28)
- MYO18B (myosin XVIIIB)
- STK26 (serine/threonine kinase 26)
- EZR (ezrin)
- MRGPRF (MAS related GPR family member F)
- NCAM1 (neural cell adhesion molecule 1)
- SSC5D (scavenger receptor cysteine rich family member with 5 domains)
- EPHB1 (EPH receptor B1)
- PRPH (peripherin)
- MICOS10-NBL1 (MICOS10-NBL1 readthrough)
- AEBP1 (AE binding protein 1)
- IGFBP5 (insulin like growth factor binding protein 5)
- ATP6V0A4 (ATPase H+ transporting V0 subunit a4)
- BOC (BOC cell adhesion associated, oncogene regulated)
- NXPH1 (neurexophilin 1)
- KCND3 (potassium voltage-gated channel subfamily D member 3)
- UPK3B (uroplakin 3B)
- PCNX2 (pecanex 2)
- UPK1B (uroplakin 1B)
- COL8A2 (collagen type VIII alpha 2 chain)
- CACNA1G (calcium voltage-gated channel subunit alpha1 G)
- SH3RF2 (SH3 domain containing ring finger 2)
- GLI2 (GLI family zinc finger 2)
- MYL7 (myosin light chain 7)
- BNC1 (basonuclin zinc finger protein 1)
- WNT5A (Wnt family member 5A)
- SEMA3C (semaphorin 3C)
- SLPI (secretory leukocyte peptidase inhibitor)
- SRPX (sushi repeat containing protein X-linked)
- DNAJC6 (DnaJ heat shock protein family (Hsp40) member C6)
